Organism: Homo sapiens
Source: Enrichr library Gene Perturbations from GEO
Set type: genes differentially expressed after knockdown, knockout, mutation or overexpression of the named gene
Resource: http://www.ncbi.nlm.nih.gov/geo/

Up-regulated or higher (344):
ACSL4, ADAM15, ADD3, ADH5, AIDA, AMD1, ANG, ANP32E, ANPEP, AOX1, APLP2, APOBEC3B, APP, ASF1B, ASPM, ATAD2, AURKA, AURKB, AXL, B3GNT1, BEX3, BIK, BIRC5, BLMH, BNIP3,
BNIP3L, BUB1B, CA12, CA9, CARHSP1, CASP7, CAVIN3, CCNA2, CCNB1, CCNB2, CCNG1, CD59, CD99, CDC20, CDC25C, CDC45, CDCA3, CDCA8, CDK1, CDK2, CDK4, CDKN2C, CDKN3, CDT1, CENPA,
CENPE, CENPF, CENPI, CENPM, CENPN, CENPS, CENPU, CEP55, CIT, CKAP2, CKAP4, CKS1B, CKS2, CLASRP, CLCA2, CLNS1A, CMTM6, CNN3, COL17A1, COL4A2, CREB3L2, CSRP2, CTCFL, CTNNAL1, CTSV,
CXCL2, CYB5B, DDB2, DEGS1, DEK, DEPDC1, DHFR, DHTKD1, DLGAP5, DLST, DNAJB6, DPYSL2, DRAM1, DSG2, DSN1, DTYMK, DUT, DYNLT3, ECT2, EIF2AK3, EMC9, EMP3, ENO2, EPB41L2, ERF,
ERVMER34-1, ESPL1, ESYT1, FAM111A, FAM114A1, FAM222B, FAM8A1, FANCG, FANCI, FBXL2, FBXO5, FEN1, FIRRM, FKBP9, FLOT2, FN1, FOXM1, FPGS, FSCN1, FSTL1, FYCO1, FZD2, GABRP, GAS1, GGH,
GINS1, GINS2, GINS4, GJA1, GLA, GLYR1, GNG12, GOLGA8B, GOLPH3L, GPSM2, GSDME, GTSE1, H1-0, H2AZ2, HACD3, HAUS4, HGSNAT, HILPDA, HJURP, HMGB2, HMGB3, HMGB3P1, HMMR, HPRT1, HTRA1,
IGFBP3, IGFBP7, JAM3, JPT2, KCNB1, KCTD14, KIF11, KIF14, KIF15, KIF18A, KIF18B, KIF20A, KIF20B, KIF22, KIF23, KIF2C, KIF4A, KIFC1, KLK5, KNTC1, KRT14, KTN1, LAMA3, LAMC1, LAMP1,
LIG1, LMNB1, LMNB2, LOC100505584, LOC150776, LOX, LPIN1, LSM2, LTBP1, MAD2L1, MALL, MBNL1, MCM2, MCM3, MCM5, MCM7, MDFIC, MEA1, MELK, MET, MKI67, MLH1, MOB1A, MPHOSPH9, MT1F,
MTMR6, MXI1, MYBL2, NCAPD2, NCAPG, NCAPG2, NCAPH, NDC80, NDRG1, NEK2, NEMP1, NFIB, NFIL3, NFYB, NMU, NNMT, NSD2, NT5DC2, NUP43, NUPR1, NUSAP1, OIP5, ORC1, PARP1, PARPBP,
PBK, PCLAF, PGM1, PHACTR4, PHGDH, PIMREG, PLAAT3, PLK1, PLK4, PLOD2, PLP2, PLSCR4, POLD1, PPBP, PPP1R13L, PRC1, PRIM1, PRPS1, PRPS2, PSRC1, PTTG1, PTTG3P, RAB3GAP1, RAC1, RACGAP1,
RAD51AP1, RAF1, RBBP7, REEP4, RFC3, RFC4, RFX5, RGS2, RHOG, RLF, RNASE4, RNASEH2A, RPA1, RPA3, RRAS, RRM1, RRM2, RTEL1, SDCBP, SERPINE2, SERPINH1, SFRP1, SGCE, SGK1, SHCBP1,
SKA1, SLC16A1, SLC35A1, SLC35D1, SLC5A3, SLC6A8, SLK, SMC2, SMC4, SMCO4, SMS, SPAG5, SPC25, SPDL1, SPOCK1, SRPX, SSR3, STC1, STMN1, SYNE2, TAB2, TACC3, TAGLN2, TCEAL9, TDP1,
TGFB1I1, THOC6, TIMP1, TK1, TMCO1, TMEM109, TMEM267, TMEM45A, TMEM97, TMSB15B, TNNI2, TOP2A, TPX2, TRIP13, TRMT2B, TRMT5, TROAP, TSPAN1, TSPAN4, TTK, TTPAL, TWSG1, TXLNA, UBE2C, UBE2E3,
UBE2S, UGP2, UNG, VANGL1, VIM, VKORC1, VLDLR, VSNL1, WASF1, WASF2, WDR41, WEE1, WIPI1, WLS, ZBED2, ZMYM3, ZNF219, ZNF395, ZWINT

Down-regulated or lower (256):
ABCA12 ABCA5 ABHD6 ACOX3 ACTR3B ACYP2 ADGRE2 AGR2 AKAP12 AKR1B10 AKR1C2 ALDH1A3 ALDH3A1 ALDH3B1 ALDH3B2 AMIGO2 AMOTL2 AOC1 AP1M2 AQP3 ARL5A ASS1 ATOX1 ATP6V1B1 ATP6V1G1
BAG1 BBLN BBOX1 BCAS2 BDH2 BHLHE41 BIRC3 BLNK BMP2 BOLA2 BORCS8 C11ORF48 C2CD2 C3 C6orf120 CA2 CACNA2D3 CALML5 CAMK2G CCN2 CCND1 CD14 CD24 CD36 CHMP2A
CKMT1A CLDN4 CLDN7 CLEC7A CLIC3 COA4 COQ10B CORO1A CRIP2 CTSD CYP1B1 CYP4B1 CYP4F3 DDX49 DEFB1 DLX2 DNAJB14 DNAJC12 DNAJC15 DSG3 DUSP4 DUSP6 DYNC2LI1 EGR3 ELF3
ELOVL1 EPHA2 EXOSC4 FERMT2 FOS FOXA1 FUCA1 FXYD3 G6PD GBA1LP GBP1 GBP2 GCLM GDPD3 GLUL GPNMB GPR137B GPRC5A GPX4 H1-2 H2AC19 H2AC25 H2AC6 H2BC12 H2BC12L
H2BC21 H2BC5 H2BC6 H2BC7 H2BC9 H4C11 H4C12 HACD2 HBEGF HCAR3 HOPX HOXA1 HOXA9 HPGD HPS5 HPSE HSD11B2 HSPB1 ID2 ID3 IDH1 IFI27 IFI44L IFI6 IFITM1
IFITM2 INPP4B ISG15 ITGB2 ITGB6 IVL KIF13B KLK7 KRT10 KRT13 KRT16 KRT23 LCN2 LGALS3 LIN7B LTBP3 LXN LYPD3 MAPK6 METRN MFSD1 MFSD6 MGLL MMP28 MMP7
MOSPD1 MRPS17 MRS2 MUC1 NADSYN1 NAGK NARS2 NCF2 NEBL NECAB3 NEDD9 NME5 NQO1 NT5C2 NUP58 OAS1 OLFML3 OR7E14P P4HTM PADI2 PADI4 PAK6 PCYOX1L PIR PLAAT4
PLAC8 PNMA1 POLR2G PPARG PPIP5K2 PPL PPP3CB PRKCD PRR15L PSCA PSMB10 PTS PUDP RAB25 RABGGTB RAPGEFL1 RARRES1 RHOD RHOF RIPK4 RIT1 S100A7 S100A8 S100A9 S100P
SAA2 SAA4 SCEL SCNN1B SCO2 SEC61A2 SELENOP SERPINB13 SERPINB3 SLC16A4 SLC16A5 SLC25A20 SLC29A3 SLC35D2 SLC39A4 SLC67A1 SLC6A14 SORL1 SOWAHC SPRR1A SPRR1B SPRR2B SPTBN2 STAT4 STK39
STN1 STX12 SULT1B1 SULT1E1 SULT2B1 SYNGR2 TACC2 TCEA2 TFRC TIMM8B TIMP2 TM7SF2 TMEM126B TMPRSS4 TP53I3 TPM1 TRIM31 TSPAN31 TUSC2 TVP23B UBIAD1 UGT1A10 UGT1A4 UNC93B1 UTP3
VILL WDR73 WNT4 ZMAT3 ZNF365 ZNF750

Set: SYK Depletion human GSE16200 sample 2857
Study: GSE16200
